CPC013 HA1E 6H-prestw-550-10.0
Homo sapiens, Enrichr library LINCS L1000 Chem Pert

Set type: genes differentially expressed after treatment with a drug or compound
Resource: https://clue.io/

Up-regulated or higher (72):
- MAP2K2 (mitogen-activated protein kinase kinase 2)
- QTGAL (queuosine-tRNA galactosyltransferase)
- DMWD (DM1 locus, WD repeat containing)
- BBS9 (Bardet-Biedl syndrome 9)
- ADRA1A (adrenoceptor alpha 1A)
- NR0B2 (nuclear receptor subfamily 0 group B member 2)
- LOC145678
- ITIH3 (inter-alpha-trypsin inhibitor heavy chain 3)
- DDX4 (DEAD-box helicase 4)
- HTR2C (5-hydroxytryptamine receptor 2C)
- THAP12 (THAP domain containing 12)
- NR0B1 (nuclear receptor subfamily 0 group B member 1)
- NPM1 (nucleophosmin 1)
- LOC1720
- CLOCK (clock circadian regulator)
- LAMP2 (lysosome associated membrane protein 2)
- LSM14A (LSM14A mRNA processing body assembly factor)
- IL16 (interleukin 16)
- XK (X-linked Kx blood group antigen, Kell and VPS13A binding protein)
- NCR3 (natural cytotoxicity triggering receptor 3)
- NREP (neuronal regeneration related protein)
- TM4SF1 (transmembrane 4 L six family member 1)
- MELK (maternal embryonic leucine zipper kinase)
- AMPD2 (adenosine monophosphate deaminase 2)
- DBP (D-box binding PAR bZIP transcription factor)
- ITGB4 (integrin subunit beta 4)
- ANO10 (anoctamin 10)
- MAGOHB (mago homolog B, exon junction complex subunit)
- TCF12 (transcription factor 12)
- CAPRIN1 (cell cycle associated protein 1)
- HTR3A (5-hydroxytryptamine receptor 3A)
- FSHB (follicle stimulating hormone subunit beta)
- ITGBL1 (integrin subunit beta like 1)
- OAS1 (2'-5'-oligoadenylate synthetase 1)
- PTK2B (protein tyrosine kinase 2 beta)
- NOX4 (NADPH oxidase 4)
- PTPN21 (protein tyrosine phosphatase non-receptor type 21)
- PRDM13 (PR/SET domain 13)
- GOSR1 (golgi SNAP receptor complex member 1)
- KIF15 (kinesin family member 15)
- CTBP2 (C-terminal binding protein 2)
- PRNP (prion protein (Kanno blood group))
- MSX1 (msh homeobox 1)
- GAPDH (glyceraldehyde-3-phosphate dehydrogenase)
- BSPRY (B-box and SPRY domain containing)
- PDE4DIP (phosphodiesterase 4D interacting protein)
- RFC2 (replication factor C subunit 2)
- WASHC3 (WASH complex subunit 3)
- NBR1 (NBR1 autophagy cargo receptor)
- CAP1 (cyclase associated actin cytoskeleton regulatory protein 1)
- SLC14A2 (solute carrier family 14 member 2)
- HYOU1 (hypoxia up-regulated 1)
- INTS9 (integrator complex subunit 9)
- MT1G (metallothionein 1G)
- TDRD3 (tudor domain containing 3)
- CD84 (CD84 molecule)
- FOXF1 (forkhead box F1)
- HUS1 (HUS1 checkpoint clamp component)
- DICER1 (dicer 1, ribonuclease III)
- QKI (QKI, KH domain containing RNA binding)
- MTMR7 (myotubularin related protein 7)
- ABCA4 (ATP binding cassette subfamily A member 4)
- ADAMTS8 (ADAM metallopeptidase with thrombospondin type 1 motif 8)
- NPHS2 (NPHS2 stomatin family member, podocin)
- MYG1 (MYG1 exonuclease)
- GNAT1 (G protein subunit alpha transducin 1)
- NPHS1 (NPHS1 adhesion molecule, nephrin)
- FERMT2 (FERM domain containing kindlin 2)
- MEIS3P1 (Meis homeobox 3 pseudogene 1)
- CALU (calumenin)
- OGFOD1 (2-oxoglutarate and iron dependent oxygenase domain containing 1)
- PHGDH (phosphoglycerate dehydrogenase)

Down-regulated or lower (73):
- DNAH6 (dynein axonemal heavy chain 6)
- ACSF2 (acyl-CoA synthetase family member 2)
- HLTF (helicase like transcription factor)
- CSPG4 (chondroitin sulfate proteoglycan 4)
- MTMR2 (myotubularin related protein 2)
- ENPP1 (ectonucleotide pyrophosphatase/phosphodiesterase 1)
- ARID5B (AT-rich interaction domain 5B)
- HLA-DQB1 (major histocompatibility complex, class II, DQ beta 1)
- UFM1 (ubiquitin fold modifier 1)
- RPAIN (RPA interacting protein)
- CEACAM1 (CEA cell adhesion molecule 1)
- APOA1 (apolipoprotein A1)
- EEF1D (eukaryotic translation elongation factor 1 delta)
- USP14 (ubiquitin specific peptidase 14)
- CIB2 (calcium and integrin binding family member 2)
- ZNF862 (zinc finger protein 862)
- HLF (HLF transcription factor, PAR bZIP family member)
- CARMIL1 (capping protein regulator and myosin 1 linker 1)
- IFT122 (intraflagellar transport 122)
- DDX3X (DEAD-box helicase 3 X-linked)
- STAT5B (signal transducer and activator of transcription 5B)
- DNAJC9 (DnaJ heat shock protein family (Hsp40) member C9)
- ARHGAP25 (Rho GTPase activating protein 25)
- BCL7A (BAF chromatin remodeling complex subunit BCL7A)
- APOC4 (apolipoprotein C4)
- FASTKD2 (FASTK mitochondrial RNA regulator 2)
- CEACAM5 (CEA cell adhesion molecule 5)
- ARL2BP (ARF like GTPase 2 binding protein)
- SNCA (synuclein alpha)
- JAK2 (Janus kinase 2)
- CDC14B (cell division cycle 14B)
- CCL19 (C-C motif chemokine ligand 19)
- NR1H2 (nuclear receptor subfamily 1 group H member 2)
- CACNB1 (calcium voltage-gated channel auxiliary subunit beta 1)
- MAPKAPK2 (MAPK activated protein kinase 2)
- ARL3 (ARF like GTPase 3)
- ASGR2 (asialoglycoprotein receptor 2)
- ABCA2 (ATP binding cassette subfamily A member 2)
- ATP2A3 (ATPase sarcoplasmic/endoplasmic reticulum Ca2+ transporting 3)
- DCAF6 (DDB1 and CUL4 associated factor 6)
- OXA1L (OXA1L mitochondrial inner membrane insertase)
- FAIM (Fas apoptotic inhibitory molecule)
- TOP2A (DNA topoisomerase II alpha)
- PCM1 (pericentriolar material 1)
- DNAJC22 (DnaJ heat shock protein family (Hsp40) member C22)
- CHKB (choline kinase beta)
- ANAPC5 (anaphase promoting complex subunit 5)
- B3GALT1 (beta-1,3-galactosyltransferase 1)
- KDELR2 (KDEL endoplasmic reticulum protein retention receptor 2)
- LYRM1 (LYR motif containing 1)
- FASTKD5 (FASTK mitochondrial RNA regulator 5)
- GGA1 (golgi associated, gamma adaptin ear containing, ARF binding protein 1)
- TP53BP1 (tumor protein p53 binding protein 1)
- NUS1P3 (NUS1 pseudogene 3)
- AP1M2 (adaptor related protein complex 1 subunit mu 2)
- ART3 (ADP-ribosyltransferase 3 (inactive))
- COPB2 (coat protein complex I subunit beta 2)
- ANKRA2 (ankyrin repeat family A member 2)
- ACSL3 (acyl-CoA synthetase long chain family member 3)
- ZNF821 (zinc finger protein 821)
- ZNF83 (zinc finger protein 83)
- TNFRSF21 (TNF receptor superfamily member 21)
- DYNC2LI1 (dynein cytoplasmic 2 light intermediate chain 1)
- CCL18 (C-C motif chemokine ligand 18)
- RECK (reversion inducing cysteine rich protein with kazal motifs)
- ABCE1 (ATP binding cassette subfamily E member 1)
- PROM1 (prominin 1)
- FXYD6 (FXYD domain containing ion transport regulator 6)
- ZNF91 (zinc finger protein 91)
- COL2A1 (collagen type II alpha 1 chain)
- CDY1 (chromodomain Y-linked 1)
- DNMBP (dynamin binding protein)
- DPT (dermatopontin)
